Organism: Homo sapiens
Source: BioGRID ORCS
Library: Avana (CRISPRn, knockout, Cas9)
Format: Pool, negative selection
Genes scored: 17670
Analysis: CERES
Hit criterion: Score.2 (FDR) < 0.05
Study: Meyers RM (2017), PMID 29083409

Hits (2060):
RAN, SS18L2, UTP4, POLR2L, EIF2S1, RPL12, WDR82, TBC1D3C, PSMA6, RFC3, SNRPD1, PSMD7, GINS2, WEE1, MMS22L, SARS1, VPS25, RPS11, LSM2, CDCA8, RUVBL1, PPWD1, SNRNP200, CDK7, MASTL,
PSMD14, ATP6V0C, DBR1, CCT3, BUB3, YARS1, TRMT112, PSMA3, NIP7, POLR2B, CDK1, WDR43, PCNA, RPS20, KIF11, RPL37, PSMB3, MYC, RPS29, CHAF1B, SNRPF, PSMB6, ETF1, NEDD1, CDC123,
CDC45, NCBP2, POLR3K, POLR2I, PSMA1, FARSB, TXNL4A, RNGTT, POLR1C, POLR2A, BUD31, RFC2, RPP21, SAE1, EIF3A, YRDC, PLK1, PRPF8, RPL10A, PAFAH1B1, AIRIM, MIS18A, EEF2, MED11, PDCD2,
LRR1, RPL23, PHF5A, SRSF2, DYNLRB1, ATP6V1B2, CDC16, POLR3B, AARS1, SPC24, UTP15, GUK1, SRSF3, DONSON, KPNB1, NUDT21, PELP1, CDC23, NCAPG, ELP5, SBDS, LYRM4, PDCD11, DPAGT1, SNRPB,
DUT, NEDD8, ANAPC11, RPS13, SF3A1, RPL4, SMU1, SFPQ, ANKLE2, CHEK1, SOD1, POLR2E, SF3B3, DDB1, LONP1, PSMB5, ORC6, RAE1, DNAJC17, COPB2, VCP, EIF4A1, RCC1, COPB1, ATP6V1F,
PCBP2, DTYMK, CCT4, TSR1, RPA1, CIAO1, PSMG4, RPL11, LUC7L3, RPL8, TARS1, POLR2D, EIF2B3, EXOSC6, SF3B5, RBM25, RBM22, CDC5L, PRPF19, ESPL1, SMC2, RACK1, CDC27, PDRG1, INTS11,
KARS1, TRNT1, ELOB, POLR2J, RPL14, CLNS1A, OSGEP, NOP58, SNRPE, EXOSC8, RRM2, MED8, TUBGCP2, MAK16, PFDN2, SYS1, ZPR1, POLR3A, CTCF, RPS6, RPL24, CIAO3, RPS16, SLC39A7, SNRNP25,
DDX49, PRPF38A, XRCC6, MTREX, RPAIN, THAP1, LTO1, DTL, CLTC, YARS2, PSMB4, RPS15A, HEATR1, POLD3, MED30, TANGO6, TINF2, XAB2, POLR2C, MMS19, UBTF, SNAPC1, RAD21, NDC80, SRP54,
NARS1, POLR3H, TIMM10, NHLRC2, WDR77, RPL18, SNAPC5, PAK1IP1, CRKL, RUVBL2, GINS1, TOP2A, RSL1D1, AURKB, RPS9, UBE2M, SNRPD2, SDE2, INTS9, U2AF1, DDX55, PSMA4, CENPN, MTOR, POP5,
THOC7, ATP6V0B, WDR18, FBL, HAUS5, GPN2, TRIAP1, ATP6V1A, PSMA2, RNPC3, EIF3CL, XPO1, PPA1, DHX37, TUBB, ARIH1, ZMAT2, CPSF4, PSMA5, MTBP, EIF1AD, PRPF38B, PRPF31, TBC1D3H, KIF18A,
PPP4C, SUPT5H, BIRC5, DYNC1H1, PSMD4, CDC7, DCLRE1B, MED9, HNRNPH1, CTU2, GTF2B, H3C15, NOL10, GPN1, GSPT1, PRELID1, HARS1, TRAPPC1, RPL7, ECD, NFS1, COPA, LSM8, SNRPC, SNRPA1,
POLR1A, CENPW, HAUS1, COPS6, BUB1B, TBCB, TIMELESS, RPLP2, SF1, ALDOA, ATP1A1, RPS25, HNRNPK, FAU, MCM2, NOC3L, BRF2, CDC20, TTC27, PUF60, SF3A2, INTS3, SNU13, ALG11, ECT2,
NUP93, WBP11, PCBP1, EXOSC4, TAF1C, RPL5, NAA50, POLE, ARL2, NACA, PMPCA, GGPS1, TAF6, SUPT6H, SF3B4, CPSF1, BMS1, POLE2, PSMD6, NAE1, PPP1R12A, SRBD1, EIF3B, IMP4, NELFB,
RRM1, DYNC1I2, RSL24D1, UBE2N, METTL16, TONSL, HSPA9, PSMA7, TOMM22, NUF2, CFAP298, PRMT5, RPL9, SEH1L, RPS27A, BUD23, SRSF7, ALG1, RABGGTB, DHX15, GEMIN5, SRP14, ELP1, FEN1, COPS3,
RPL27, DHX33, URB1, IMP3, ELP3, CHMP6, RPL19, PKM, WDR5, RBM8A, RRP12, USP5, QARS1, RPP40, KIF23, SCAP, RABGGTA, WDR55, EIF3I, CDIPT, RPS8, GRB2, CMTR1, RPA3, CKAP5,
TEN1, CNOT3, DDX54, PGS1, MAD2L2, ZNHIT2, COPS5, U2AF2, COPS4, HDAC3, DDX41, PRC1, NMD3, RPL3, RPAP1, DDX56, EIF5, GTF2A2, MED1, GPN3, ATP2A2, RPP30, ISY1, WDR74, TBCC,
NOP2, CDT1, ANAPC4, PAM16, MDN1, CENATAC, CCT2, MCM5, RACGAP1, CIAO2B, SEC61A1, SPOUT1, ROMO1, TXN, WDR12, MCM7, EIF3G, DDX10, PTPN23, YJU2, RPN1, VARS1, WNK1, CAPZB, BRIX1,
TUT1, PRIM1, GINS3, NOP10, KRR1, CIAPIN1, PPP1R10, PFDN6, CHMP2A, NMT1, CEP43, ACTL6A, CWC22, NOL9, RPS19, CENPK, NUS1, ELP6, PFN1, TICRR, PWP2, ALG2, PRPF6, GTF3A, CHCHD4,
SMC3, NSF, RPL17, GTPBP4, LETM1, SF3B1, NCBP1, DHX8, MARS1, BYSL, SUPV3L1, LSM7, EIF3E, NOP56, POLR3F, CSE1L, NOP16, SNRNP27, ZBTB11, ATP6V1G1, IARS1, XPO5, TRAIP, ISCU, POLD1,
SMG1, DDX47, PYROXD1, DCTN5, CUL1, RBBP5, TRAPPC3, WDR75, POLR1B, UBL5, SRSF1, WDHD1, CHERP, RPL13, TAF8, PSMD3, SSRP1, CSTF1, CHAF1A, POLR1H, RPS24, SENP6, KTI12, UTP20, CLP1,
UPF2, BCL2L1, GTF2H4, PPP1R8, PABPN1, MRPL21, SNW1, DMAP1, RBM14, ERH, NOB1, RBM39, EIF4A3, FNTB, RPS15, DHDDS, PMF1, XRN2, TAMM41, URI1, SMC4, WDR3, TCP1, KANSL3, TNPO3,
PMPCB, PPP1R2, ACTB, POLR2G, MVD, CSNK2B, RNPS1, CRCP, SNAPC2, HINFP, SHQ1, YKT6, NAA15, SASS6, CARS1, RAD51, RPS3, RBBP6, TARS2, ALG14, RAD9A, SSU72, TAF5, FCF1, ARHGEF7,
SON, HNRNPU, TOP3A, CHMP5, CHMP4B, RPL37A, TERF2, ACTR2, NUP133, SACM1L, RMP64, NVL, RRN3, INCENP, GAPDH, XRCC3, RPS17, ANAPC2, TBL3, DNM2, FLII, SNRNP35, PSMD13, PDAP1, KIN,
NIFK, ABCE1, AFG3L2, RPS12, CDK9, CRNKL1, PSMC5, GEMIN6, FOXD4, SPC25, RPL31, SNAPC3, MVK, HYOU1, RPS28, ACTR6, HNRNPM, BORA, SAP18, MED4, EIF4G1, SEPSECS, GTF2E1, RIOK1, CDC42,
DAD1, UBA3, EIF5A, TUBG1, CDC37, MCM6, RFC5, PSMB7, METTL14, VMA22, PHB1, CPSF2, CSNK1A1, FBXO5, CFL1, MNAT1, CCNA2, SBNO1, PRMT1, TSG101, CCNH, MIS18BP1, GRPEL1, CHD4, RARS2,
PPP6C, NUP88, CNIH4, METTL3, RPLP0, HSPE1, SKA3, ARCN1, ARMC7, RPA2, RTCB, TBCA, SLC7A6OS, LSM3, COPZ1, SGO1, ZMAT5, UTP3, UBE2I, RPL32, KLF5, URM1, GINS4, SLU7, CHTF8,
ERCC2, MAD2L1, PKMYT1, EFTUD2, SNRPG, ATP5F1D, RAD51D, POLR2H, AP2M1, GRWD1, H2BC11, TARDBP, HSPD1, COPG1, INTS5, PTPMT1, NRBP1, ZNF830, AK6, PLK4, TMED7, SKP2, USP36, WDR7, HAUS3,
RPL7A, DDX42, NSMCE1, RPS14, HNRNPC, BRCA2, SF3B2, IPO7, EXOSC2, TOMM20, PELO, MRPL57, ELAC2, ELL, YEATS2, AFG2B, RPS18, TMA16, NXF1, HMGCS1, COPS8, OIP5, POLR2K, POLR1F, ATP5ME,
DARS1, MAT2A, PSMB2, RPL27A, TTI1, ILF3, CDCA5, EEF1A1, PPIL4, HIRA, PSMG1, SYF2, PSMD2, WARS1, RBBP4, SNRNP70, MOCS3, RPL35, PCID2, SRRM1, CDK2, CENPT, DPH3, MCM3, CPSF3,
TBCD, CTNNBL1, GTF3C6, PHB2, CYB5R4, NRF1, TPX2, NOP9, CCT5, RPAP2, ACTR8, CHORDC1, RPP14, ENO1, EIF2B2, NOC4L, RBM17, SAP30BP, PABPC1, TRAPPC8, TRRAP, EPRS1, DHPS, MARS2, JAZF1,
MIS12, MED6, PRPF3, NRDE2, DR1, NUP43, SUPT16H, UBA2, COG3, NOL6, RAD17, TAF7, PRELID3B, CTDP1, ILF2, RNMT, PSTK, MED26, EXOSC10, EIF2B4, PSMC3, RPL26, BANF1, CUL2, NAPA,
AGAP6, BANP, HYPK, MRPL10, PFDN1, RFT1, ATP5F1E, PGAM1, SMARCB1, TTK, FAM86B1, TERF1, ELP2, SNRNP40, MCM4, MRPS21, RRS1, EXOSC5, PES1, NOP14, NUP205, LARS1, MRPL39, IARS2, SMNDC1,
EIF2B1, STX18, TRAPPC11, PSMD11, MSTO1, NPLOC4, GARS1, SRP72, IK, TUBGCP4, TTC4, TSEN54, POLA2, AP2S1, ATR, SNRPD3, GFER, TRAPPC4, IPO11, MRPL53, IFITM3, NDUFAB1, MBTPS1, CENPA, GMPPB,
SRCAP, TIMM23, DENR, HSPA5, KATNB1, MED17, UPF1, BRD4, EIF3M, EXOSC7, PCF11, AFG2A, ZNF207, PSMC6, VPS41, RNF8, EIF6, TTF2, EMC3, PREB, PSMC1, CDC6, EARS2, MED28, KAT8,
NUP85, TUBGCP5, GNL2, RBM48, ANKRD49, EIF4B, CHCHD1, RPL18A, UQCRH, KDM8, OR1D2, FAM25G, TLN1, RAC1, EBNA1BP2, SMN2, TPR, SEC13, YPEL5, ABCF1, BOP1, ACIN1, NCAPD2, SNUPN, NELFA,
H2BC13, HAUS4, NSA2, MRPL43, MLST8, NUTF2, PIK3C3, MEPCE, MPHOSPH10, XRN1, NHP2, POLR2F, MRPL33, GTF2E2, DDX59, GTF2F2, VIRMA, RANGAP1, NUP62, DDOST, PI4KA, CHMP3, PPARGC1B, TPT1, COX17,
PPAN, FIP1L1, MTPAP, TOP1, EEF2KMT, RPS23, SOX9, TELO2, TPI1, PNPT1, EIF2B5, COPE, NDOR1, TAF2, YJU2B, INTS14, MRTO4, YEATS4, EIF3H, PRPF40A, TP53RK, PPIE, KRI1, IRS2, RPAP3,
TCOF1, AHCTF1, SART3, PTPA, FBXO11, POLR1E, H2BC4, WDR1, VPS13D, UFD1, GEMIN4, TFDP1, EFL1, RPL6, NR2C2AP, POP7, RAB6A, MFAP1, STRAP, NLE1, DNAAF10, CDAN1, GJA3, EEF1G, MYBL2,
WDR24, DDX11, SETD1A, RAD51C, CDC73, SCFD1, TOMM40, PPP1R7, MED7, NUDT4, NUBP2, PPP1R15B, ATRIP, RPL15, SUGT1, RPF2, AQP7, SNF8, ATP6V1E1, GPS1, MCM3AP, INTS6, PLRG1, TIMM44, VMA12,
ADAT2, NOLC1, VPS28, RPS3A, CACTIN, LSM5, SYMPK, RPL36, TACC3, ACTR10, TIMM13, RPN2, HSCB, EIF3D, MRPL2, AASDHPPT, NAT10, INTS1, TOPBP1, MED22, NOTCH2NLA, SEPHS2, COG7, CAP1, STX5,
RPL23A, WDR46, THOC1, AQR, EIF4E, OTOP1, TRMT5, NDUFB4, CINP, SRFBP1, RTTN, NOL7, ZBTB35, CMIP, HMGN2, SMG5, SGF29, UNC45A, ST20-MTHFS, RTF2, CSTF3, MRPL49, RTRAF, RPS7, SRSF10,
RPL38, ATP5F1B, CCDC86, ZNHIT3, EEF1B2, PLA2G10, CDC40, GET1, PSMD1, GET3, RPS2, POLR3C, TXNRD1, PRPF4, BTAF1, RBMXL1, KIF20A, OR4F4, MRPS11, CTR9, RPTOR, HJURP, CRLS1, EWSR1, PSMG2,
DDX6, TXNL4B, BRF1, MRPL38, DSN1, RBM19, AARS2, ATP6V1C1, ZNG1B, KLF7, NCAPH, UTP23, DDX21, THG1L, DDX18, GBF1, SEC61G, VARS2, DIS3, U2SURP, H2BC6, PHAX, HSPE1-MOB4, LTV1, TUBE1,
MRPL4, THOC5, KRABD5, KDM2A, IFITM2, UBR4, RARS1, EFR3A, RPP38, SKIC8, GPX4, AURKA, MED18, INTS8, MRPL27, SF3B6, GAK, CTDNEP1, SIN3A, RBBP8, DOHH, CENPH, SRF, H2AX, PPP2R1A,
DCTN6, DHX29, IPO13, PPP1R11, PSMD12, FMC1-LUC7L2, RIC1, INTS7, MRPL18, ZCRB1, ANAPC1, POTEG, ORC1, TSLIG3B, USP8, ZNF492, METAP1, LSM11, COPS2, MRPL14, DDX24, DNAJA3, DDX23, YAE1, PSME1,
GNL3, RABIF, RPLP1, RGPD6, LSG1, MRPL15, POLR3E, GCN1, PWP1, ACTR1A, SUGP1, METTL1, TGS1, PPP2R3C, SRRM2, RPE, VHL, ESF1, FARS2, PAXBP1, UROD, CYCS, SLC25A26, MRPS23, CMPK1,
E4F1, RPS27, DICER1, PRKRIP1, EMC7, PPRC1, GNB1L, GTF3C1, TEDC2, MED24, MRPS18B, TTI2, PPIL1, PPP2CA, TMEM208, CCNK, HARS2, PSMG3, HEMK2, STIL, RUMY2, HNRNPL, SPCS2, ZC3H8, FAM32A,
PAF1, MRPS34, UBA52, CCT6A, CNOT1, DDX20, HLA-C, MED23, MRPL35, C1QBP, SPCS3, PTPN11, THOC3, SF3A3, NFYC, INTS10, VPS18, TSPYL5, DBF4, CEBPZ, UBAP1, SEM1, SART1, DDX27, SNAP23,
MRPS6, SNIP1, MRPS22, NUP107, NUDC, PTCD3, POLR3D, TPRKB, MRPL16, MRPL12, GRHL2, COASY, LCE1C, DDX1, SRP9, ACSL3, MRPS16, UBR5, SRSF11, ARFRP1, POLD2, SMG6, LENG8, TIMM9, EDC4,
APC, SNRNP48, STRIP1, SURF6, MRPL34, ESS2, CFDP1, PSD4, LSM6, TRAPPC5, TAF10, UTP25, ATP5F1C, MYO9B, YAP1, OLFML3, MRPS12, CTC1, PNKP, H2BC3, H2AC12, CCDC174, MCMBP, TEDC1, EXOSC1,
RRP15, AAMP, PHF12, PRORP, ATP5PO, AGAP5, H3C13, KIF14, NUP214, SPDYE1, MRPS9, VPS33A, NCKAP1, MYH9, CEP131, SMARCE1, VPS45, AKIRIN2, XRCC2, SRSF6, CPSF6, NCAPD3, NDUFS5, RRP7A, RBM28,
RIOK2, LRPPRC, MYBBP1A, ALG1L1P, EP400, PPP1CB, COX7C, GTF2H1, POU5F1B, EIF3F, COG4, KRTAP4-2, DAP3, HMGCR, MARK2, KCMF1, METTL17, MRPS24, TNNT2, CPOX, RFC4, PSMB1, SKP1, PTK2, EEFSEC,
CCT8, C19orf53, RPL17-C18orf32, RPSA, SLC35A1, GFM1, GTF3C2, NUBP1, ZNF676, RNF40, PDPK1, COQ4, DHX16, OSTC, ANKRD20A2P, STN1, PSMC2, SAMD4B, INTS15, GTF3C3, ATP6V1H, LCMT1, SRPRB, NOPCHAP1, VPS36,
UBE2L3, ORC5, SMARCA5, SRP68, WDR73, INS, REV3L, DYNLL1, UQCRC2, FDXR, INTS4, DHX36, MRPS14, LSM4, ZNF559, ATF4, RMI1, MRPS18A, RPS19BP1, RPF1, NAA35, NAF1, RRP1, BUB1, EPC2,
HSPA14, MIPEP, NFYB, PSMC4, WDR26, SLC35B1, HAUS6, TICAM2, GGTLC2, RPS5, SLC7A8, SPDL1, EIF1, KAT5, TEX10, POP1, CCP110, GMPS, MRPL55, METAP2, HAUS8, GOSR2, HSPA8, NCAPG2, SDHC,
NPIPA1, NSMCE2, NCAPH2, TIPRL, TIMCC, TTC1, ZC3H18, SPATA31A6, RRP9, ANAPC5, MRPL28, ANLN, IPO9, YY1, TMEM258, NUP98, TUBGCP3, BCAR1, ERCC3, MRPS5, SINHCAF, RPL7L1, EXOC5, EXOC7, ORC4,
TMED8, LARS2, GRK2, H2BC14, PMVK, TMED2, H3-3B, HUS1, PGD, RPRD1B, RHOQ, MRPS27, MRPS10, CNOT9, PDE4DIP, SRP19, CNEP1R1, SSBP3, ARGLU1, SFSWAP, TRPM7, MYO1H, ICE2, CYC1, TFAP4,
BCLAF1, ATP6V1D, VPS51, PPIH, SNAPC4, PPA2, RNF168, QRSL1, BAP1, OR1J1, BUD13, NUP153, DNAJC8, EPN3, KRTAP5-7, NOL11, VMP1, DYRK1A, CRIPTO, GTF2H2C, KNL1, WBP1L, DDX51, SPRTN, BOLA2,
RCC1L, MED20, ORC3, ZSCAN20, BRPF1, 729574, CBX1, ATP5MF, CHMP1A, MRPL3, TIPIN, FARSA, DLG1, MRPL46, SMC6, MED19, OR7D4, ING3, LRRC37B, TAF1B, H2AZ1, MFN2, RBX1, NUCLEOLIN, CTBP2,
HAMP, VEZT, VRK1, ADAR, WDR33, NUP155, NBAS, H2AC13, MAU2, ZFP90, TSEN34, SOD2, FXN, UBC, RAB35, ZNG1C, STAMBP, MRPL41, RPS21, NUP54, PPP4R2, COX15, ATPAF2, RNASEH2C, NUDCD3,
GALP, RCOR1, TPP2, NUP160, RTF1, MIOS, CENPP, ANAPC13, GTF2A1, ZFC3H1, ATP5F1A, SEC63, EXOSC3, NOP53, TRMT61A, EXOC8, NELFCD, DCTN4, MRPS31, RCL1, INTS13, NOM1, DOLK, CEP135, SAP130,
EXOSC9, PCYT1A, CCNC, C1D, FGF10, DNLZ, SDC1, PFDN5, H3-3A, TUBB8, CCDC59, UTP18, SEC16A, NSUN4, DNAJC19, SLC7A5, NBPF3, FAM133B, GOLGA6L1, CYP2A13, TSFM, MRPS25, KIF20B, SDAD1, GOLGA6A,
COG6, SYT15, PRKRA, TADA2A, MED31, EIF2S2, SSB, OST4, CDK11A, SERBP1, EXOC1, DIMT1, PPIL2, GTF3C4, CCAR1, BRCA1, ATL2, CYLD, URB2, POLG2, KLC2, YBX1, SFR1, CIT, NAA25,
MRPL13, NPAT, WBP4, H2AC4, ADSL, PIK3R4, RANBP2, ZCCHC9, E2F3, CCDC144A, SUMO2, POT1, UBE2D3, WDR83, PNN, DNAJC9, WDR70, NPIPB5, CLK2, MTG2, USP10, ZNHIT6, LIN52, NKAPD1, RBM42,
SLC9B1, GTF3C5, DDX19B, DPY19L2, SPTSSA, NUFIP1, DNAJC11, TIMM29, EXOC3, ITGB7, WDR4, ZBTB17, PARN, RBAK-RBAKDN, ZNF687, TFB2M, NOL8, COX5A, ZNF273, GLRX5, SMARCA4, TFAM, ZNF442, MTRNR2L8, FDPS,
C19orf25, CA5A, PALB2, LSP1, LAMTOR4, RPL36AL, CEP97, OR10C1, SRRT, MRPL32, SCD, FOSL1, PPY, BTBD9, WDR25, ERVW-1, EAF1, PPAT, EXOC2, MRPL24, H2AC20, LAMTOR2, TWNK, PIK3CA, BCAS2,
NDUFB8, WRAP53, HGS, LRRC37A3, RINT1, DNM1L, ISG20L2, EIF3J, PPIA, CDKAL1, IFT70A, EMC1, HOXD13, OGFOD1, CCDC9, NAA20, ARPC3, UQCRC1, GOLGA8K, TIMM22, DDN, THAP11, RFC1, USP39, MRPS7,
ZNF763, OR4N2, COQ7, EIF4G2, NBPF11, TFIP11, INTS2, CCT7, MRPL45, ZNF468, JMJD6, BHMT2, USPL1, TBCE, PDS5A, RPL28, EGFR, SMURF2, VPS35, ELMO2, IMPDH2, ADAT3, COA7, NOL12, TMEM82,
ZNF254, GLMN, CPNE7, MAPK14, PEF1, ZNF407, WTAP, NELFE, COG8, CTPS1, TMSB10, RPL29, KLHL11, ACTR1B, SETDB1, PPP1CA, SPDYE2, KANSL1, YME1L1, SNRPB2, ILK, GTF2H2, COG2, GABPB1, NSL1,
H2AC6, MRPL9, PSMD8, RPL34, MRE11, RPL41, OR7A10, OR7A17, TRIT1, DHX9, MED21, OXA1L, HMGA1, SLC4A5, HNRNPA2B1, NPM1, KRT10, ACD, NFKBIE, EPOP, CENPE, XRCC5, UBXN4, COX5B, SARS2,
MYL6, GEMIN7, HMGB1, CSPG4, CNTROB, BARD1, LRCH4, OR5K2, SCAF4, C9orf78, ZFP1, MZT1, DCTN1, SIGLEC14, BRK1, NDUFB7, SLC39A10, NSMCE3, GABPA, THUMPD1, PRPF18, TSC22D2, OR1E2, EGLN2, ZBTB7A,
RETNLB, ITGB1, CLDND1, NDE1, CADM4, THOC6, YTHDC1, ABHD11, CDV3, NDUFA8, NBEAL1, CBFB, FNTA, PCM1, TUBGCP6, MRPS28, STUB1, TUBA1C, DHFR, ATP5PF, TYRO3, UQCRB, MEX3A, ZNF253, HOXC10,
MOG, RAB10, DCTN2, CUL3, RNF4, SLC38A7, ATP5PB, DDX19A, SETD2, TGFB1I1, NOS1AP, TRMT10C, CYS1, LSM12, ISCA2, CUL7, CSF2, ZNF317, HECTD1, CD2BP2, NPIPA5, ZWINT, CHTF18, OPA1, CAMLG,
TVP23C, ZNF335, SDHAF2, HNRNPR, FBXW11, MED10, UTP11, TFRC, CWC27, DHX38, UQCRFS1, KPNA6, PNO1, CTU1, RNH1, OR4E2, MRPL36, CFAP20, LEMD3, NDUFAF3, MRPL23, MRPL19, HSF1, ATMIN, DDX5,
TADA3, SOX4, CORO7-PAM16, DNAJA1, NFKB2, MRPS35, RELA, RGP1, RNF25, CNOT2, PAXIP1, CRACD, ACTR3, LIN54, PIP5K1A, NASP, ANKRD11, SLC25A3, VPS37A, GPX2, NDUFB6, CFD, COG1, MRPL54, OR2T3,
VPS72, PSME2, LINC03124, TAF4, RBSN, ELOC, PYM1, COIL, GSTT2B, ZNF574, NUP58, ZNF169, PRRC2A, OR11H1, OR2T5, TAF1D, NDUFA11, NAPG, DCPS, ARGFX, MTRNR2L1, UNC50, CHMP7, PRAMEF6, FNBP4,
ANKS6, PRP4K, BICDL2, SUPT4H1, ZMYND8, ETFB, PTCD1, SARNP, ATP5MG, COX6C, HMCES, RNF14, ALYREF, STIMATE-MUSTN1, CENPC, EMC4, ABT1, CYFIP1, VPS4A, RFFL, RNF20, GOLGA8M, CDH5, SHC1, DPH1,
MED29, POLRMT, PNISR, GADD45GIP1, LURAP1L, DNTTIP2, DDX52, WBP1, TM9SF2, NCOA4, NAGLU, GRSF1, SLC25A10, TMEM132A, CTAGE9, UFM1, BRIP1, WDR59, FKBPL, RNASEH2A, SLC2A1, CARS2, NDUFS2, TRIM49C, MRPL17,
KRTAP15-1, NDUFB3, CBLL1, MRPL20, FANCM, DRAP1, TRPV3, MRM2, CENPS, MTRFR, ERBB2, SLC22A25, RBM23, PDCD7, POLR1G, DARS2, NRBF2, PARS2, GOLGA8R, CHGA, HSP90B1, USH1G, CWF19L2, TNPO1, KCTD10,
DTD2, ZNF24, KCNA10, TM7SF2, CACNB3, GOLGA8N, EXOC4, DIAPH3, DHFR2, MDC1, H2AC8, LAMTOR3, BTF3L4, CEP192, PET117, OR4S1, DNAAF5, SPICE1, DNAJB12, SMG7, TSEN2, LSM10, TREML2, DPPA2, UCHL5,
ASB4, PC, NFATC2IP, ARPC4, OR5H1, BRAT1, OR4D9, PCDH1, CCDC85B, DPPA5, KANSL2, TMEM184A, KRT18, MTERF4, OGA, ANKRD52, STXBP1, RPL30, NDUFAF8, PRODH, IPO5, IGF1R, UPF3A, PFDN4, ATP6V0D1,
ELN, MICOS10, DSCC1, SLBP, ZBTB4, MAEA, CEP68, RTEL1, CEBPB, FASTKD5, PSG8, SDHD, GLE1, CEP152, KIFC2, H2BC21, H2BC15, USP7, PAQR6, SYT1, IRF2BP2, DDX39B, KIAA1143, PAGR1, ZZZ3,
WHAMM, WAPL, PPM1J, PPIAL4D, CDC42SE1, HAX1, SPTLC1, IDI2, NUMA1, ZNF692

Screen: Cell-essential genes in 5637
To identify gene hits at an FDR < 0.05, ORCS estimated FDRs for the CERES Avana dataset using customized gold-standard positive and negative sets of genes. The custom positive set included genes essential in at least 90% of cell lines in both the CERES Avana dataset (PMID:29083409) and the 10 lines included in Bertomeu et al. (PMID:29038160). The custom negative set included genes essential in zero cell lines from one of the two datasets and in <=10% of the other dataset.
Cells: 5637 (Urinary Bladder Cancer Cell Line)
Setup: Timecourse, 21 Days
Phenotype: cell proliferation
